Gene set: LJP009 HEPG2 24H-SB-203580-3.33
Species: Homo sapiens
Database: Enrichr library LINCS L1000 Chem Pert
Set type: genes differentially expressed after treatment with a drug or compound
Resource: https://clue.io/

Up-regulated or higher (39):
- ANXA3 (annexin A3)
- B4GALT5 (beta-1,4-galactosyltransferase 5)
- BCL2A1 (BCL2 related protein A1)
- BCL2L1 (BCL2 like 1)
- CCN2 (cellular communication network factor 2)
- DKK1 (dickkopf Wnt signaling pathway inhibitor 1)
- DUSP6 (dual specificity phosphatase 6)
- EGR1 (early growth response 1)
- FHL2 (four and a half LIM domains 2)
- FOSL1 (FOS like 1, AP-1 transcription factor subunit)
- GLS (glutaminase)
- GRB10 (growth factor receptor bound protein 10)
- HDGFL3 (HDGF like 3)
- HMGA1 (high mobility group AT-hook 1)
- IER3 (immediate early response 3)
- LGALS3 (galectin 3)
- LRP10 (LDL receptor related protein 10)
- MAFF (MAF bZIP transcription factor F)
- MYOF (myoferlin)
- PAM (peptidylglycine alpha-amidating monooxygenase)
- PBX3 (PBX homeobox 3)
- PHLDA1 (pleckstrin homology like domain family A member 1)
- PKM (pyruvate kinase M1/2)
- PLD3 (phospholipase D family member 3)
- RBMS1 (RNA binding motif single stranded interacting protein 1)
- RPS6KA1 (ribosomal protein S6 kinase A1)
- RRAGD (Ras related GTP binding D)
- S100A11 (S100 calcium binding protein A11)
- S100A6 (S100 calcium binding protein A6)
- SLIT2 (slit guidance ligand 2)
- SOX4 (SRY-box transcription factor 4)
- TGFBR3 (transforming growth factor beta receptor 3)
- TIMP1 (TIMP metallopeptidase inhibitor 1)
- TNFSF10 (TNF superfamily member 10)
- TOMM34 (translocase of outer mitochondrial membrane 34)
- TUBB6 (tubulin beta 6 class V)
- VIM (vimentin)
- WDR1 (WD repeat domain 1)
- YWHAB (tyrosine 3-monooxygenase/tryptophan 5-monooxygenase activation protein beta)

Down-regulated or lower (77):
ADH6, AFP, AGT, AHSG, ALB, AMBP, APOA1, APOA2, APOB, APOH, ARG1, ASS1, AZGP1, BEX1, CD44, CD69, CDC42, CEBPA, CFB, CORO1A, CP, CPE, CPS1, DHCR24, DLK1,
DNAJC12, FGB, FGG, FGL1, FKBP11, GATM, GJA1, GLUL, GPRC5B, GSTA1, HMGCS1, HMGCS2, HMOX1, HP, IGHD, IGKV1-5, IGL, IGLJ3, ITIH2, ITIH3, KLK11, LGR5, MCAM, MPC2, MPO,
MSMO1, OLFM1, ORM1, PEG3, PER2, PTPRC, SCD, SELENBP1, SERPINA1, SERPINA7, SERPIND1, SKP2, SORL1, SQLE, ST6GAL1, SULT1A1, TES, TF, TLE1, TMEM97, TRBC1, UCP2, UGT2B28, WEE1, WNT5A,
XBP1, ZMYM2
